eldeline-3750
Homo sapiens, Harmonizome dataset CMAP Signatures of Differentially Expressed Genes for Small Molecules

Set type: small molecule perturbation
Association: gene-small molecule associations by differential expression of gene following small molecule perturbation
Measurement: gene expression by microarray

Increased expression (100):
- ACVR1B (activin A receptor type 1B)
- AFDN-DT (AFDN divergent transcript)
- AKR1C4 (aldo-keto reductase family 1 member C4)
- ALDOB (aldolase, fructose-bisphosphate B)
- ASCL1 (achaete-scute family bHLH transcription factor 1)
- ATP10A (ATPase phospholipid transporting 10A (putative))
- ATP4B (ATPase H+/K+ transporting subunit beta)
- ATP6V0A4 (ATPase H+ transporting V0 subunit a4)
- ATP9B (ATPase phospholipid transporting 9B)
- AZGP1 (alpha-2-glycoprotein 1, zinc-binding)
- C2 (complement C2)
- CACNB1 (calcium voltage-gated channel auxiliary subunit beta 1)
- CACNG5 (calcium voltage-gated channel auxiliary subunit gamma 5)
- CARTPT (CART prepropeptide)
- CDK20 (cyclin dependent kinase 20)
- CLDN9 (claudin 9)
- CLEC4E (C-type lectin domain family 4 member E)
- CNGB3 (cyclic nucleotide gated channel subunit beta 3)
- COLEC11 (collectin subfamily member 11)
- CORO7 (coronin 7)
- CR1 (complement C3b/C4b receptor 1 (Knops blood group))
- CREBZF (CREB/ATF bZIP transcription factor)
- CYP2B7P (cytochrome P450 family 2 subfamily B member 7, pseudogene)
- CYP2D6 (cytochrome P450 family 2 subfamily D member 6 (gene/pseudogene))
- DCAF1 (DDB1 and CUL4 associated factor 1)
- DEPP1 (DEPP autophagy regulator 1)
- DOK5 (docking protein 5)
- EGR1 (early growth response 1)
- EMID1 (EMI domain containing 1)
- FABP6 (fatty acid binding protein 6)
- FASLG (Fas ligand)
- FRZB (frizzled related protein)
- GADD45GIP1 (GADD45G interacting protein 1)
- GAS7 (growth arrest specific 7)
- GDPD2 (glycerophosphodiester phosphodiesterase domain containing 2)
- GHRHR (growth hormone releasing hormone receptor)
- GJA8 (gap junction protein alpha 8)
- GRIK2 (glutamate ionotropic receptor kainate type subunit 2)
- IFFO1 (intermediate filament family orphan 1)
- IL36G (interleukin 36 gamma)
- IRF4 (interferon regulatory factor 4)
- ITGB1 (integrin subunit beta 1)
- KANK1 (KN motif and ankyrin repeat domains 1)
- KDM4C (lysine demethylase 4C)
- KEL (Kell metallo-endopeptidase (Kell blood group))
- KLHL25 (kelch like family member 25)
- LGSN (lengsin, lens protein with glutamine synthetase domain)
- LRRN2 (leucine rich repeat neuronal 2)
- MEFV (MEFV innate immunity regulator, pyrin)
- MFAP3L (microfibril associated protein 3 like)
- MIER2 (MIER family member 2)
- MMP11 (matrix metallopeptidase 11)
- MMP13 (matrix metallopeptidase 13)
- MRM1 (mitochondrial rRNA methyltransferase 1)
- MUC7 (mucin 7, secreted)
- MYH15 (myosin heavy chain 15)
- MYL3 (myosin light chain 3)
- MYOZ1 (myozenin 1)
- NEK9 (NIMA related kinase 9)
- NEUROD1 (neuronal differentiation 1)
- NF1 (neurofibromin 1)
- NLRP3 (NLR family pyrin domain containing 3)
- NNMT (nicotinamide N-methyltransferase)
- NOS3 (nitric oxide synthase 3)
- NRDE2 (NRDE-2, necessary for RNA interference, domain containing)
- NUDC (nuclear distribution C, dynein complex regulator)
- NUMA1 (nuclear mitotic apparatus protein 1)
- OR10C1 (olfactory receptor family 10 subfamily C member 1)
- OR2S2 (olfactory receptor family 2 subfamily S member 2)
- OSGIN2 (oxidative stress induced growth inhibitor family member 2)
- PDE3B (phosphodiesterase 3B)
- PDE8B (phosphodiesterase 8B)
- PKNOX1 (PBX/knotted 1 homeobox 1)
- PMFBP1 (polyamine modulated factor 1 binding protein 1)
- RAB6B (RAB6B, member RAS oncogene family)
- RAPGEF5 (Rap guanine nucleotide exchange factor 5)
- RASGRP2 (RAS guanyl releasing protein 2)
- RIF1 (replication timing regulatory factor 1)
- RNF185 (ring finger protein 185)
- RNF208 (ring finger protein 208)
- SEMA4D (semaphorin 4D)
- SEMA6B (semaphorin 6B)
- SFRP4 (secreted frizzled related protein 4)
- SLC24A1 (solute carrier family 24 member 1)
- SLC34A2 (solute carrier family 34 member 2)
- SLC68A1 (solute carrier family 68 member 1)
- SRSF7 (serine and arginine rich splicing factor 7)
- SULT4A1 (sulfotransferase family 4A member 1)
- SV2B (synaptic vesicle glycoprotein 2B)
- TEF (TEF transcription factor, PAR bZIP family member)
- TFDP3 (transcription factor Dp family member 3)
- TSGA10 (testis specific 10)
- TTC12 (tetratricopeptide repeat domain 12)
- USP29 (ubiquitin specific peptidase 29)
- USP46 (ubiquitin specific peptidase 46)
- VPS37A (VPS37A subunit of ESCRT-I)
- WNT2 (Wnt family member 2)
- XPNPEP1 (X-prolyl aminopeptidase 1)
- ZER1 (zyg-11 related cell cycle regulator)
- ZNF76 (zinc finger protein 76)

Decreased expression (98):
- ASH1L (ASH1 like histone lysine methyltransferase)
- RASSF8 (Ras association domain family member 8)
- CPZ (carboxypeptidase Z)
- LOC729164
- SCN8A (sodium voltage-gated channel alpha subunit 8)
- FAM186A (family with sequence similarity 186 member A)
- KIFC1 (kinesin family member C1)
- RAC3 (Rac family small GTPase 3)
- LMBR1L (limb development membrane protein 1 like)
- IQSEC2 (IQ motif and Sec7 domain ArfGEF 2)
- TRAC (T cell receptor alpha constant)
- PIN1P1 (peptidylprolyl cis/trans isomerase, NIMA-interacting 1 pseudogene 1)
- ROBO3 (roundabout guidance receptor 3)
- AOC2 (amine oxidase copper containing 2)
- H1-3 (H1.3 linker histone, cluster member)
- STK16 (serine/threonine kinase 16)
- SH3TC1 (SH3 domain and tetratricopeptide repeats 1)
- SGK2 (serum/glucocorticoid regulated kinase 2)
- MYO19 (myosin XIX)
- COLGALT2 (collagen beta(1-O)galactosyltransferase 2)
- FKBP10 (FKBP prolyl isomerase 10)
- PRKCE (protein kinase C epsilon)
- ASAP1-IT1 (ASAP1 intronic transcript 1)
- LOC202181
- CD79B (CD79b molecule)
- NPFFR1 (neuropeptide FF receptor 1)
- MOCS3 (molybdenum cofactor synthesis 3)
- ACTR8 (actin related protein 8)
- VGF (VGF nerve growth factor inducible)
- SLC9A2 (solute carrier family 9 member A2)
- FBXW12 (F-box and WD repeat domain containing 12)
- FAM184A (family with sequence similarity 184 member A)
- ATP6V1G2 (ATPase H+ transporting V1 subunit G2)
- ENOX1 (ecto-NOX disulfide-thiol exchanger 1)
- SYTL2 (synaptotagmin like 2)
- GDAP1 (ganglioside induced differentiation associated protein 1)
- GRAMD1C (GRAM domain containing 1C)
- ARC (activity regulated cytoskeleton associated protein)
- DPF3 (double PHD fingers 3)
- RNF122 (ring finger protein 122)
- MX1 (MX dynamin like GTPase 1)
- PPL (periplakin)
- BCL9 (BCL9 transcription coactivator)
- BTBD8 (BTB domain containing 8)
- TAF15 (TATA-box binding protein associated factor 15)
- ELAVL2 (ELAV like RNA binding protein 2)
- SCIN (scinderin)
- LMCD1 (LIM and cysteine rich domains 1)
- PIGZ (phosphatidylinositol glycan anchor biosynthesis class Z (Gwada blood group))
- RFX7 (regulatory factor X7)
- F11R (F11 receptor)
- PLEKHB1 (pleckstrin homology domain containing B1)
- PLCD1 (phospholipase C delta 1)
- NPM3 (nucleophosmin/nucleoplasmin 3)
- ODAD2 (outer dynein arm docking complex subunit 2)
- ADAP2 (ArfGAP with dual PH domains 2)
- VEZT (vezatin, adherens junctions transmembrane protein)
- ITPKA (inositol-trisphosphate 3-kinase A)
- ZNF268 (zinc finger protein 268)
- ARPIN (actin related protein 2/3 complex inhibitor)
- DGCR11 (DiGeorge syndrome critical region gene 11)
- IFIT2 (interferon induced protein with tetratricopeptide repeats 2)
- ZNF140 (zinc finger protein 140)
- VASP (vasodilator stimulated phosphoprotein)
- TAOK1 (TAO kinase 1)
- CYB5R2 (cytochrome b5 reductase 2)
- ABCG2 (ATP binding cassette subfamily G member 2 (JR blood group))
- PEX26 (peroxisomal biogenesis factor 26)
- NOL12 (nucleolar protein 12)
- CCNJL (cyclin J like)
- DCAF13 (DDB1 and CUL4 associated factor 13)
- ZNF711 (ZFX family zinc finger ZNF711)
- ZNF770 (zinc finger protein 770)
- TAF4B (TATA-box binding protein associated factor 4b)
- LSM14B (LSM family member 14B)
- ZNF778 (zinc finger protein 778)
- TTLL7 (tubulin tyrosine ligase like 7)
- FAM120C (family with sequence similarity 120 member C)
- PRPH (peripherin)
- ATAD5 (ATPase family AAA domain containing 5)
- USP20 (ubiquitin specific peptidase 20)
- CORT (cortistatin)
- H2AC17 (H2A clustered histone 17)
- SLC39A1 (solute carrier family 39 member 1)
- PSD4 (pleckstrin and Sec7 domain containing 4)
- TSPYL2 (TSPY like 2)
- PLEKHA6 (pleckstrin homology domain containing A6)
- ZNF286A (zinc finger protein 286A)
- HDAC7 (histone deacetylase 7)
- SLC75A1 (solute carrier family 75 member 1)
- PRR15L (proline rich 15 like)
- LMNB1 (lamin B1)
- FGL1 (fibrinogen like 1)
- HIVEP3 (HIVEP zinc finger 3)
- RIBC2 (RIB43A domain with coiled-coils 2)
- CHM (CHM Rab escort protein)
- BACH2 (BACH transcriptional regulator 2)
- PAK3 (p21 (RAC1) activated kinase 3)
